# JAK-STAT
Organism: Homo sapiens
Source: PROGENy, expression response to pathway perturbation

Most responsive genes, best first:
1. Up: OAS1, HERC6, OAS3, PLSCR1, DDX60, TRIM21, SP110, RIGI, RSAD2, STAT1, IFI44, IFIT1, IFI44L, OAS2, SP100, IFI35, MX2, SAMHD1, ISG15, DDX60L, IFI6, NMI, USP18, IFIT3, IFI16, SAMD9, EIF2AK2, XAF1, MX1, BST2, IFIH1, SLC25A28, SHFL, RTP4, TDRD7, IFI27, IFIT5, IFITM1, UBE2L6, PML, BATF2, EPSTI1, APOL2, OASL, LAP3, SLC15A3, IRF7, DHX58, HELZ2, ADAR, PARP14, TMEM62, TRIM14, SECTM1, RNF114, APOL6, ETV7, TAP2, IFIT2, PARP9, IRF9, PHF11, TAP1, TRIM5, PSMB8, TRIM38, APOL4, PARP12, SAMD9L, APOBEC3G, CMTR1, HERC5, STAT2, OGFR, GBP1, MYD88, TRIM22, TMEM140, RNF213, CMPK2, LAMP3, NLRC5, TRANK1, ZBP1, PRKD2, APOL1, PSMB9, GBP4, CYP2J2, TRIM25, ZC3HAV1, ZNFX1, DTX3L, CNP, SP140L, APOL3, CXCL11, PLSCR2, CASP4, IL22RA1, TRIM69, TLR3, PLEKHA4, CXCL9, WARS1, GMPR, SERPING1, DUOX2, TNFSF13B, JAK2, CASP7, AIM2, CASP10, MLKL, ANKFY1, IL18BP, TRAFD1, BLZF1, BCL2L14, THEMIS2, PARP10, LGALS3BP, ERAP2, N4BP1, IL15, STARD5, TRIM26, ZCCHC2, RASGRP3, NUB1, IFITM3, HLA-F, PLAAT2, HLA-E, SOCS1, ZNF107, ISG20, TNFSF10, IDO1, LY6E, REC8, TENT5A, CX3CL1, DDO, LGALS9, IFITM2, NAPA, LGMN, TRIM56, GTPBP1, PPM1K, B2M, DNPEP, APOBEC3F, PNPT1, GCA, XRN1, LYPD5, HDX, GBP6, PDCD1LG2, CD274, CD47, TLK2, MOV10, PLAAT4, CASP1, IL12RB2, IRF2, TYMP, PABIR3, GBP5, IRF1, SLFN12, EDNRA, CTNNBL1, NOD2, NOD1, CBR3, SIDT1, BTC, STX17, GNB4, CHMP5, ART3, UNC93B1, IL15RA, HAPLN3, RBCK1, RBM11, FCGR1BP, BTN3A3, SP140, CEACAM1, IRF8, PDZD2, CALCOCO2, RIPK1, C1S, USP42, ADPRS, CASP8, TLE4, PCGF5, ZFYVE26, GBP2, FBXO6, GBP7, RABGAP1L, WDR25, MSRB1, DUOXA2, UBD, TRIM40, FZD5, MAK, NT5C3A, CIMAP1B, C2, TEX29, SPATS2L, ZBTB42, GSDMD, CD38, VAMP5, ACE2, RUBCN, IL7, CNDP2, C4orf33, SCARB2, EHD4, PSMB10, NDUFA9, MCUB, MS4A6E, ACKR4, C1R, TMEM106A, TASL, BTN3A1, SHISA5, CXorf38, PHACTR4, CTSS, SNX6, HLA-DOB, HLA-C, MOB3C, UBQLNL, CFH, RNF31, ETV6, CCL8, STK3, RIPK2, PROCR, PSME2, GIMAP2, RNF19B, SERPINB1, HSH2D, CD74, STOML1, ABHD16A, NUDCD1, ASPHD2, MMAA, UBA6, CCL18, STAP1, CXCL10, HLA-DRA, HLA-G, PSMA4, NAT8B, ALPK1, PSMA3, TICAM1, USF1, ZNF620, PIK3AP1, DNAJA1, BAZ2A, ATP10A, CPEB3, FMR1, DCP1A, PSME1, BTN3A2, ANGPTL1, LMO2, RP2, OR51L1, CTRL, DYNLT1, BCL2L13, GTF2B, LGALS8, AZI2, STEAP4, PARP8, LYN, SBNO2, MED25, OTUD4, FRMD4B, CIITA, RFX5, GNG5, PGLYRP4, C6orf62, SCLT1, PSMA2, LRRC3, TAPBPL, MDGA1, HLA-B, INTS12, SCO2, VSIG10L, STAT3, CAND2, PI4K2B, SOCS3, KIAA0040, ARHGAP20, CD164, MYCBP2, IL1RN, SCYL3, NBN, NECTIN2, UBFD1, GBP3, CCDC68, BAK1, HCP5, MAP2, PATL1, CGAS, CLDN23, CSNK1G1, ANKRD62, KCT2, FLT3LG, TTC39B, MAB21L2, SLC6A14, FBXO39, ANKRD22, VPS9D1, SPSB1, SLC38A5, ACSM5, CCR8, RBM43, SPTLC2, APOBEC3D, UBA7, CCND3, STX11, CLEC2B, PLEKHG7, CREM, CARD11, LRRTM2, TTC38, DAPP1, HELB, GPR180, IFNLR1, ERAP1, IFI30, KRT24, MAD2L1BP, JADE2, IL36RN, DYRK4, LRCH2, FLVCR2, NNMT, ZRSR2, C1QB, CHRNA6, ELF1, RNASE10, CTSO, PPA1, CYTH1, CLUHP3, FAM20A, FAS, VSNL1, HS3ST1, RALA, HM13, PRRG1, PARP4, NOS2, C1QC, NAT8, KRT78
2. Down: CLN8, CERK, CFTR, ACO1, ASB1, SLC10A1, ZNF589, DPEP2, SFT2D3, FGFR2, CDHR3, GYS2, PHF20, LRP6, ARB2A, GRAPL, NFIA, ZHX3, ZNF850, TNFRSF10D, DSG1, DSC1, CEP97, TMEM168, SBNO1, PDZD8, ATPSCKMT, KLF12, CDC14A, DNAAF11, ZNF677, NUDT3, TRIP11, MPHOSPH9, ZNF568, TTC3, DYNC2H1, GPATCH11, C3orf18, SCN8A, APPL2, KRT1, LHFPL7, STUM, CEP290, ZNF808, UGT2B10, ZNF248, ATXN2, HAO2, ADGRA3, HBB, SPANXN4, EML5, CHD9, PTGDR, MPP7, PIK3C2G, TGFBRAP1, EXPH5, TAS2R31, ZMYND11, CHP2, ZNF10, UGT3A1, AKAP9, TAS2R19, SIK2, HNRNPA0, CYREN, F13B, LGI1, S1PR1, OCR1, SOS2, PREPL, P2RY8, APC, TAS2R20, RDH16, CASD1, AKAP11, CD52, MAPKAPK5-AS1, ZFP37, SLC17A3, TAT, OSBPL8, AGAP1, ATM, FAHD2A, PBX3, CCDC66, ARHGAP35, PGAP4, PABPC4, ANKMY1